CRCGN010_HEPG2_24H:B12
Homo sapiens, Harmonizome dataset Carcinogenome Chemical Perturbation Carcinogenicity Signatures

chlorpropamide 1.24 um perturbation at 24 h in HEPG2 (Carcinogenome)

Set type: small molecule perturbation
Association: gene-small molecule perturbation associations by differential expression of gene following small molecule perturbation
Measurement: gene expression by L1000 assay

Increased expression (35):
GATA3 MINDY1 STIMATE CIAO3 ATP11B PPARG ABCC5 IKBKE CASP10 RPP38 NMU EVL TREM1 BAD LPAR2 DYNLT3 DUOX2 LCN2 GSTZ1 CD40 VGLL4 LOC122526780 CTSL NOL3 NINJ1
EGF HOOK3 ZIM2 CHRNB1 MCCC1 SLC7A7 DNAJC15 ARHGEF28 CTSS NUDT9

Decreased expression (21):
- VAT1 (vesicle amine transport 1)
- UGDH (UDP-glucose 6-dehydrogenase)
- CD320 (CD320 molecule)
- DSG2 (desmoglein 2)
- HSD17B11 (hydroxysteroid 17-beta dehydrogenase 11)
- TARBP1 (tRNA guanosine 2 -O-methyltransferase TARBP1)
- HERPUD1 (homocysteine inducible ER protein with ubiquitin like domain 1)
- CCNB2 (cyclin B2)
- CHMP4B (charged multivesicular body protein 4B)
- SLC7A5 (solute carrier family 7 member 5)
- ZNF586 (zinc finger protein 586)
- MAP4K4 (mitogen-activated protein kinase kinase kinase kinase 4)
- OXA1L (OXA1L mitochondrial inner membrane insertase)
- HMGCS1 (3-hydroxy-3-methylglutaryl-CoA synthase 1)
- SLC35F2 (solute carrier family 35 member F2)
- TOR1A (torsin family 1 member A)
- CASP7 (caspase 7)
- GNAS (GNAS complex locus)
- WASHC4 (WASH complex subunit 4)
- DDX3Y (DEAD-box helicase 3 Y-linked)
- NDRG1 (N-myc downstream regulated 1)
